Gene list: Terbinafine
Species: Homo sapiens
Database: Harmonizome dataset DeepCoverMOA Drug Mechanisms of Action
Link: https://pubchem.ncbi.nlm.nih.gov/compound/1549008
Set type: drug perturbation
Association: gene-small molecule associations by differential expression of gene following small molecule perturbation
Measurement: protein expression by mass spectrometry

High expression (100):
SQLE, OSBPL1A, ZNF274, TRIM62, GET1, COL17A1, ENC1, SH3RF2, SFXN4, ABTB3, ATP13A2, ZNF362, USP27X, DMTN, ZNF761, PBX3, C2CD4C, GLMP, GREB1, PTTG1IP, NMU, TPST2, SREBF2, COPRS, BCOR,
CRY2, TMBIM6, ZNF480, GID4, SLC16A6, RNF220, MYO18B, FKBP1A, BCLAF3, PDXK, TJP1, HOXA10, MCF2L, FAM20C, TMC4, FAM241A, CYP51A1, PDP2, BTBD3, CCDC57, SMIM12, CHCHD1, TMEM97, OSGIN2, ZC3H12A,
FIZ1, MICB, GPR179, PIP5K1C, DMTF1, RHOBTB3, LAMC3, GPSM2, AP4S1, FAM171A1, MIIP, RBM3, F2RL1, ERICH5, PLEKHH2, OBSL1, USH2A, ABHD14A, CALU, ABITRAM, TBX3, OPHN1, KLHL9, RNF145, SLC38A2,
SLC2A4RG, UPP1, MYLK, ZNF227, AKAP12, ZBTB7B, VWA5A, ZNF440, SHROOM3, SPRED2, SLC35A3, PABPC1, FBXL15, POLR1H, ROBO3, MSANTD4, FAM133B, ZBED6, SUPT7L, TREX1, ANKEF1, ALDH1L2, FAM120C, LIMCH1, KMT5B

Low expression (100):
- PREX1 (phosphatidylinositol-3,4,5-trisphosphate dependent Rac exchange factor 1)
- PCBD1 (pterin-4 alpha-carbinolamine dehydratase 1)
- THAP1 (THAP domain containing 1)
- FAM241B (family with sequence similarity 241 member B)
- FN1 (fibronectin 1)
- SBSN (suprabasin)
- FGB (fibrinogen beta chain)
- SGSH (N-sulfoglucosamine sulfohydrolase)
- PECR (peroxisomal trans-2-enoyl-CoA reductase)
- SPSB3 (splA/ryanodine receptor domain and SOCS box containing 3)
- IGFBP3 (insulin like growth factor binding protein 3)
- RPL26 (ribosomal protein L26)
- CSGALNACT2 (chondroitin sulfate N-acetylgalactosaminyltransferase 2)
- NOVA1 (NOVA alternative splicing regulator 1)
- ANGPTL4 (angiopoietin like 4)
- PRKCH (protein kinase C eta)
- UBE2W (ubiquitin conjugating enzyme E2 W)
- HERC6 (HECT and RLD domain containing E3 ubiquitin protein ligase family member 6)
- TMEM64 (transmembrane protein 64)
- NME6 (NME/NM23 nucleoside diphosphate kinase 6)
- PITX1 (paired like homeodomain 1)
- GORASP1 (golgi reassembly stacking protein 1)
- CREB3L2 (cAMP responsive element binding protein 3 like 2)
- ATXN7L3B (ataxin 7 like 3B)
- F13A1 (coagulation factor XIII A chain)
- SET (SET nuclear proto-oncogene)
- COL1A1 (collagen type I alpha 1 chain)
- PCBD2 (pterin-4 alpha-carbinolamine dehydratase 2)
- ZNF219 (zinc finger protein 219)
- SCAND1 (SCAN domain containing 1)
- SLC25A46 (solute carrier family 25 member 46)
- ERCC8 (ERCC excision repair 8, CSA ubiquitin ligase complex subunit)
- TGDS (TDP-glucose 4,6-dehydratase)
- SORT1 (sortilin 1)
- MERTK (MER proto-oncogene, tyrosine kinase)
- HIPK1 (homeodomain interacting protein kinase 1)
- PCLO (piccolo presynaptic cytomatrix protein)
- MED12L (mediator complex subunit 12L)
- ADIPOR1 (adiponectin receptor 1)
- ABHD4 (abhydrolase domain containing 4, N-acyl phospholipase B)
- CFAP57 (cilia and flagella associated protein 57)
- BCO2 (beta-carotene oxygenase 2)
- ITGB3BP (integrin subunit beta 3 binding protein)
- ZNF160 (zinc finger protein 160)
- SLC3A2 (solute carrier family 3 member 2)
- C2CD3 (C2 domain containing 3 centriole elongation regulator)
- HEXD (hexosaminidase D)
- NUDT14 (nudix hydrolase 14)
- USE1 (unconventional SNARE in the ER 1)
- PLXNB1 (plexin B1)
- MT1F (metallothionein 1F)
- NIPSNAP3A (nipsnap homolog 3A)
- ZNF282 (zinc finger protein 282)
- SPATA31D1 (SPATA31 subfamily D member 1)
- ZBTB45 (zinc finger and BTB domain containing 45)
- ISL2 (ISL LIM homeobox 2)
- ONECUT2 (one cut homeobox 2)
- ZDHHC12 (zDHHC palmitoyltransferase 12)
- PLEKHG1 (pleckstrin homology and RhoGEF domain containing G1)
- USP46 (ubiquitin specific peptidase 46)
- TSTD1 (thiosulfate sulfurtransferase like domain containing 1)
- AZGP1 (alpha-2-glycoprotein 1, zinc-binding)
- EME1 (essential meiotic structure-specific endonuclease 1)
- PET100 (PET100 cytochrome c oxidase chaperone)
- NLGN2 (neuroligin 2)
- MROH6 (maestro heat like repeat family member 6)
- LRRCC1 (leucine rich repeat and coiled-coil centrosomal protein 1)
- ZNF581 (zinc finger protein 581)
- ZNF205 (zinc finger protein 205)
- IFIT3 (interferon induced protein with tetratricopeptide repeats 3)
- ZKSCAN4 (zinc finger with KRAB and SCAN domains 4)
- BBS1 (Bardet-Biedl syndrome 1)
- SIGIRR (single Ig and TIR domain containing)
- SLC22A23 (solute carrier family 22 member 23)
- TOB1 (transducer of ERBB2, 1)
- COQ4 (coenzyme Q4)
- ZNF354B (zinc finger protein 354B)
- TP53I11 (tumor protein p53 inducible protein 11)
- RNF7 (ring finger protein 7)
- DBNL (drebrin like)
- HLA-F (major histocompatibility complex, class I, F)
- MR1 (major histocompatibility complex, class I-related)
- TOX2 (TOX high mobility group box family member 2)
- TANC2 (tetratricopeptide repeat, ankyrin repeat and coiled-coil containing 2)
- ZNF576 (zinc finger protein 576)
- MKRN1 (makorin ring finger protein 1)
- UBOX5 (U-box domain containing 5)
- MT1X (metallothionein 1X)
- MAGEF1 (MAGE family member F1)
- PAIP2 (poly(A) binding protein interacting protein 2)
- PEX7 (peroxisomal biogenesis factor 7)
- LACTB2 (lactamase beta 2)
- COQ2 (coenzyme Q2, polyprenyltransferase)
- ATP5IF1 (ATP synthase inhibitory factor subunit 1)
- ERC2 (ELKS/RAB6-interacting/CAST family member 2)
- EPHX4 (epoxide hydrolase 4)
- TRIM15 (tripartite motif containing 15)
- ABHD17C (abhydrolase domain containing 17C, depalmitoylase)
- LMTK2 (lemur tail kinase 2)
- DNASE1L1 (deoxyribonuclease 1 like 1)
